Organism: Homo sapiens
Source: Enrichr library Proteomics Drug Atlas 2023
Set type: proteins whose abundance changes after treatment with a compound
Resource: https://www.nature.com/articles/s41587-022-01539-0

Up-regulated or higher (146):
SNX25, CD58, MT1F, CEBPB, TIMM10, CYBRD1, AMMECR1L, COL11A1, SPATA7, COL2A1, ZNF165, POFUT4, FAM89A, ATP6V0A1, SELENOW, SESN2, CUX2, TACSTD2, ZNF101, GOLT1B, ARID5B, SREBF1, FANCF, ALS2CL, SLC25A39,
SNX10, CAV1, ITPRIP, EYS, MT1X, KLK7, NRP1, PEX2, ZFAND3, CCDC15, COX18, MICOS10, HHEX, UQCRFS1, ABCD1, TRIM36, TCIRG1, FBXW8, GRAMD4, CD22, TRIB3, MAP3K5, TMEM208, MEST, IFNGR1,
CHPF, TNFRSF12A, H1-0, MAZ, ARL5A, TSLIG1, TMEM192, ATXN7L2, NDUFB5, BOK, CLDN7, GPANK1, RITA1, RABL2A, CWC25, PLIN2, IFIT3, FLII, IRF7, FAT2, CDC42EP2, RNF168, ZNF436, TMC6, MAP3K2,
APOBEC3D, PEX7, ZNF566, MRPL35, TUB, VAPA, COA6, CHRD, TOR2A, NTSR1, ERMARD, PET100, SNPH, HIVEP1, GK5, ZNF275, SLC45A1, UPP1, ZNF136, ZNF616, OSGIN1, FN1, MEX3A, TMEM128, EGR1,
VGF, PRR36, RAD54L, PRMT8, PLAUR, TVP23C, SLC6A8, GGT1, RPS19BP1, ABHD2, PLD6, SMPD2, FIZ1, NDUFB8, SPOPL, SPAG17, ZFHX4, GALNT14, KMT2B, PEX12, MT1E, CELSR1, GPT2, ANKRD13C, TEP1,
ATP9B, GUK1, E2F2, SCD, PIN1, KIF26A, FGF19, ZNF14, FSIP2, SRD5A3, SLC7A11, SERPINE1, OAF, FGB, SERPINB8, SNAI1, TMX4, SLC1A4, ZNF227, UQCRQ, MOSPD3

Down-regulated or lower (148):
TROAP ARHGEF19 CETN1 PXYLP1 ARHGAP23 RCBTB1 HNF4A PRR3 SENP5 ORMDL1 ARL14EPL BMP4 ABTB1 LYRM7 PSIP1 ENPP5 HMGCS1 N4BP3 ZNRF1 SERGEF RFLNB DKK1 DNAH14 RCOR2 POP4
ZC3H10 TCEA3 TUSC2 AKT1S1 MRPL12 CD47 FDFT1 PLGRKT B2M SYNE1 CRIP2 ZC3HAV1L AP1S2 LMCD1 RRAGC METTL6 CDKN1C MCOLN2 DPYSL2 GNAQ SNRPC SARDH ZNF354B NUDT7 RIBC2
CKM ZNF655 PEF1 KIAA1958 ANGPTL4 ZBED8L EXT1 UBE2L6 HMGCR NFKBIE ZNF714 ARHGDIB IGFN1 XDH CRYM TOB1 DNAL4 TSPAN3 TSR2 DDTL RNF185 EIF4EBP2 KCNK5 ADK GGPS1
SEMA3B VWA5B2 PIMREG FAM193A DTX3L PLEKHG2 FDPS HELB PCSK9 NGFR DDAH2 COA5 DNAH6 RHOT2 PAH CSNK1D EPHB3 DOCK4 TMUB1 ZDHHC3 SAMTOR SULT1A1 ASPHD2 CNBP SLC4A3
ADAMTS7 TGFBR3 PIH1D1 VPS37C UQCRH LZTS1 IGFBP6 HAPLN3 CHN1 METTL22 ICA1L FADS1 GPRASP2 CGNL1 CIAO1 RPL26 BMP1 ERVK3-1 TMEM129 TREX1 PPP4R4 NAIF1 PTTG1IP CIAO2B PDE3B
CUBN PPP1R3D PITX2 EPB41L5 STYK1 MIGA2 EGFL7 SASH1 CLIC3 CARD8 LTN1 LIN7A ANO8 TFAP2E BDNF SQLE DIABLO ZNF469 HMGB1 REX1BD RGS20 PIR ZDHHC8

Set: STK368746
